# CPC016 NPC 24H-vinblastine sulfate-10.0

Organism: Homo sapiens
Source: Enrichr library LINCS L1000 Chem Pert
Set type: genes differentially expressed after treatment with a drug or compound
Resource: https://clue.io/

Up-regulated or higher (124):
ACAA2, ACOX3, ACTG1, ADAM10, ADAM17, ADCYAP1, ADH5, AGK, AKR1C1, ALOX5AP, ANKRA2, ANP32E, ANXA11, AOX1, AP1M2, AP2S1, APBA1, APOOL, ASPN, ASRGL1, BBIP1, BTF3P11, C11ORF48, CAP1, CAPG,
CBLL1, CCDC25, CCDC6, CCL5, CCND1, CD40, CDC40, CDHR1, CDKN3, CDT1, CEP76, CFH, CHD5, CHMP1A, CHRNG, COMMD8, COPZ1, CORO1A, CRADD, CRAT, CREB1, CROCC, CTBP2, CTF1, CTNNAL1,
CTSE, CYP2J2, CYP3A43, DARS1, DCAF6, DKK3, DPM2, DTL, EIF5B, ENDOU, EOLA1, ERG, ERLIN1, EZH2, FFAR2, FHL1, GAA, GUF1, H2BC8, HADHA, HDGFL3, HOMER2, HRC, HSPG2, HUS1,
IQGAP1, ITPKA, JPT2, KCNJ5, KLF3-AS1, KLHL9, KRT4, LGALS8, LMO4, MAGOHB, MAIP1, MLEC, MTCL1, MVB12B, NIPSNAP1, NOSIP, NSUN6, NTRK2, NUDT9, OGT, PKP3, PMAIP1, PPARG, PRKAG2, PTK2B,
RBM15B, RERE, RNMT, RRP8, SH3BP5, SLC14A2, SLC27A3, SLC35A3, SLC5A6, SMC1A, SMNDC1, SPDL1, STK10, SYNGR3, SYT11, TAF4, TBC1D1, TNFRSF11B, TNPO2, TSC22D3, UBE2C, UBQLN2, USP1, XK

Down-regulated or lower (125):
- GNAI3 (G protein subunit alpha i3)
- ELAVL1 (ELAV like RNA binding protein 1)
- TBC1D31 (TBC1 domain family member 31)
- CRB1 (crumbs cell polarity complex component 1)
- CACNA1G (calcium voltage-gated channel subunit alpha1 G)
- EID1 (EP300 interacting inhibitor of differentiation 1)
- HFE (homeostatic iron regulator)
- GTPBP4 (GTP binding protein 4)
- GABRA4 (gamma-aminobutyric acid type A receptor subunit alpha4)
- ASB1 (ankyrin repeat and SOCS box containing 1)
- ODAD2 (outer dynein arm docking complex subunit 2)
- LSS (lanosterol synthase)
- FZR1 (fizzy and cell division cycle 20 related 1)
- APRT (adenine phosphoribosyltransferase)
- RPL39L (ribosomal protein L39 like)
- GFPT1 (glutamine--fructose-6-phosphate transaminase 1)
- MYL9 (myosin light chain 9)
- CLEC7A (C-type lectin domain containing 7A)
- PIP4K2B (phosphatidylinositol-5-phosphate 4-kinase type 2 beta)
- EED (embryonic ectoderm development)
- HNRNPL (heterogeneous nuclear ribonucleoprotein L)
- AMD1 (adenosylmethionine decarboxylase 1)
- CENPN (centromere protein N)
- FAS (Fas cell surface death receptor)
- TAF7L (TATA-box binding protein associated factor 7 like)
- BCL6 (BCL6 transcription repressor)
- COX7A2 (cytochrome c oxidase subunit 7A2)
- IKBKE (inhibitor of nuclear factor kappa B kinase subunit epsilon)
- H2AC6 (H2A clustered histone 6)
- HIF3A (hypoxia inducible factor 3 subunit alpha)
- PPP1R17 (protein phosphatase 1 regulatory subunit 17)
- ASB9 (ankyrin repeat and SOCS box containing 9)
- RAB27A (RAB27A, member RAS oncogene family)
- GPATCH8 (G-patch domain containing 8)
- ASTN1 (astrotactin 1)
- BCL7A (BAF chromatin remodeling complex subunit BCL7A)
- BDH1 (3-hydroxybutyrate dehydrogenase 1)
- CDKN2D (cyclin dependent kinase inhibitor 2D)
- TWF2 (twinfilin actin binding protein 2)
- GK (glycerol kinase)
- CGRRF1 (cell growth regulator with ring finger domain 1)
- DHRS2 (dehydrogenase/reductase 2)
- ABCC3 (ATP binding cassette subfamily C member 3)
- ALDH4A1 (aldehyde dehydrogenase 4 family member A1)
- AKR7A2 (aldo-keto reductase family 7 member A2)
- PPP1R13B (protein phosphatase 1 regulatory subunit 13B)
- DEGS1 (delta 4-desaturase, sphingolipid 1)
- ADCK2 (aarF domain containing kinase 2)
- ACKR4 (atypical chemokine receptor 4)
- COPB2 (coat protein complex I subunit beta 2)
- BLCAP (BLCAP apoptosis inducing factor)
- ARAP3 (ArfGAP with RhoGAP domain, ankyrin repeat and PH domain 3)
- NRIP1 (nuclear receptor interacting protein 1)
- APEH (acylaminoacyl-peptide hydrolase)
- ALDH18A1 (aldehyde dehydrogenase 18 family member A1)
- MSH6 (mutS homolog 6)
- TMEM267 (transmembrane protein 267)
- ADGRB3 (adhesion G protein-coupled receptor B3)
- ACTR5 (actin related protein 5)
- UBE2A (ubiquitin conjugating enzyme E2 A)
- AP1S1 (adaptor related protein complex 1 subunit sigma 1)
- AJAP1 (adherens junctions associated protein 1)
- CRISP3 (cysteine rich secretory protein 3)
- DCAKD (dephospho-CoA kinase domain containing)
- ATP6V1D (ATPase H+ transporting V1 subunit D)
- FRMD4B (FERM domain containing 4B)
- KIAA0319L (KIAA0319 like)
- ATXN7L1 (ataxin 7 like 1)
- ADGRB1 (adhesion G protein-coupled receptor B1)
- CRHR2 (corticotropin releasing hormone receptor 2)
- PSMA7 (proteasome 20S subunit alpha 7)
- BNIP3L (BCL2 interacting protein 3 like)
- TGFBR2 (transforming growth factor beta receptor 2)
- SACK1E (scaffolding CK1 anchoring protein E)
- BAHD1 (bromo adjacent homology domain containing 1)
- EGFR (epidermal growth factor receptor)
- ARHGAP33 (Rho GTPase activating protein 33)
- GRK3 (G protein-coupled receptor kinase 3)
- CIAO3 (cytosolic iron-sulfur assembly component 3)
- RETREG2 (reticulophagy regulator family member 2)
- COL10A1 (collagen type X alpha 1 chain)
- CRK (CRK proto-oncogene, adaptor protein)
- CDK16 (cyclin dependent kinase 16)
- EIF5A (eukaryotic translation initiation factor 5A)
- CD7 (CD7 molecule)
- ZNF91 (zinc finger protein 91)
- APOE (apolipoprotein E)
- GINS2 (GINS complex subunit 2)
- CDC42BPA (CDC42 binding protein kinase alpha)
- CNOT4 (CCR4-NOT transcription complex subunit 4)
- KIFBP (kinesin family binding protein)
- HTR3A (5-hydroxytryptamine receptor 3A)
- EPX (eosinophil peroxidase)
- OGDH (oxoglutarate dehydrogenase)
- ERG (ETS transcription factor ERG)
- ANGPT2 (angiopoietin 2)
- STAMBP (STAM binding protein)
- GGCX (gamma-glutamyl carboxylase)
- CYP1A1 (cytochrome P450 family 1 subfamily A member 1)
- TJP1 (tight junction protein 1)
- GM2A (ganglioside GM2 activator)
- PHC1 (polyhomeotic homolog 1)
- AP1S2 (adaptor related protein complex 1 subunit sigma 2)
- GYG2 (glycogenin 2)
- DUSP3 (dual specificity phosphatase 3)
- ARL6IP4 (ARF like GTPase 6 interacting protein 4)
- DR1 (down-regulator of transcription 1)
- ATP5MJ (ATP synthase membrane subunit j)
- DDX54 (DEAD-box helicase 54)
- NUCB1 (nucleobindin 1)
- STAT5B (signal transducer and activator of transcription 5B)
- OXCT1 (3-oxoacid CoA-transferase 1)
- ARHGAP35 (Rho GTPase activating protein 35)
- ACOX1 (acyl-CoA oxidase 1)
- BTF3 (basic transcription factor 3)
- HMGN2 (high mobility group nucleosomal binding domain 2)
- NPY4R (neuropeptide Y receptor Y4)
- GUCY1A2 (guanylate cyclase 1 soluble subunit alpha 2)
- CD164 (CD164 molecule)
- AKT1 (AKT serine/threonine kinase 1)
- FOLH1 (folate hydrolase 1)
- HBB (hemoglobin subunit beta)
- PUF60 (poly(U) binding splicing factor 60)
- AICDA (activation induced cytidine deaminase)
- CAPNS1 (calpain small subunit 1)
